Organism: Homo sapiens
Source: Harmonizome dataset NIBR DRUG-seq U2OS MoA Box Gene Expression Profiles
Set type: drug perturbation
Association: gene-drug perturbation associations by differential expression of gene following drug perturbation
Measurement: gene expression by RNA-seq

Increased expression (23):
- RPL28 (ribosomal protein L28)
- FAU (FAU ubiquitin like and ribosomal protein S30 fusion)
- RPL31 (ribosomal protein L31)
- UBC (ubiquitin C)
- RPS27 (ribosomal protein S27)
- TMEM258 (transmembrane protein 258)
- RPS13 (ribosomal protein S13)
- RPS29 (ribosomal protein S29)
- RNF181 (ring finger protein 181)
- PSMB3 (proteasome 20S subunit beta 3)
- TMSB10 (thymosin beta 10)
- SSR4 (signal sequence receptor subunit 4)
- RPL38 (ribosomal protein L38)
- UQCRQ (ubiquinol-cytochrome c reductase complex III subunit VII)
- POLR2L (RNA polymerase II, I and III subunit L)
- MRPL13 (mitochondrial ribosomal protein L13)
- RPS18 (ribosomal protein S18)
- RPL37 (ribosomal protein L37)
- RPL13A (ribosomal protein L13a)
- RPS21 (ribosomal protein S21)
- PSMA5 (proteasome 20S subunit alpha 5)
- NDUFS4 (NADH:ubiquinone oxidoreductase subunit S4)
- TRMT112 (tRNA methyltransferase activator subunit 11-2)

Decreased expression (13):
- RPL11 (ribosomal protein L11)
- NFKBIA (NFKB inhibitor alpha)
- SPG21 (SPG21 abhydrolase domain containing, maspardin)
- MYL6 (myosin light chain 6)
- ATP6V0C (ATPase H+ transporting V0 subunit c)
- PPM1G (protein phosphatase, Mg2+/Mn2+ dependent 1G)
- UBAP2 (ubiquitin associated protein 2)
- VPS72 (vacuolar protein sorting 72 homolog)
- ESYT1 (extended synaptotagmin 1)
- RBPJ (recombination signal binding protein for immunoglobulin kappa J region)
- RXYLT1 (ribitol xylosyltransferase 1)
- LRRC37B (leucine rich repeat containing 37B)
- DNAJC11 (DnaJ heat shock protein family (Hsp40) member C11)

Set: AC-72-HZ80_10uM
Dose=10uM, N-[5-(6-chloro-3-cyano-1-methyl-1H-indol-2-yl)-pyridin-3-ylmethyl]-ethanesulfonamide, Cytochrome P450 11B2 (Aldosterone Synthase) Inhibitors targeting CYP11B2 (Novartis, 58215635)
Link: https://pubchem.ncbi.nlm.nih.gov/compound/58215635
